# SNC-80

Organism: Homo sapiens
Source: Enrichr library LINCS L1000 Chem Pert Consensus Sigs
Set type: genes differentially expressed after treatment with a drug or compound
Resource: https://maayanlab.cloud/sigcom-lincs/#/Download

Up-regulated or higher (247):
A2M, ACTA1, ADAM28, ADCY1, ADD3, AGT, AHR, ANGPT2, ANK2, ANXA5, AP1S2, APEX1, APOC2, ARG2, ARHGEF3, ARL6IP1, ATP1A2, AZGP1, BBX, BEX1, BNC2, BPHL, C1R, C1S, C2CD5,
C3, CADM1, CANX, CAPG, CASP1, CCDC86, CD99, CDC42SE1, CEBPB, CEP57, CFB, CFI, CHI3L1, CHI3L2, CLEC2B, CLEC2D, CLIC1, COLGALT2, COQ8A, CPE, CRABP2, CSF1R, CST3, CTSH, CTSK,
CTSZ, CX3CR1, CXCR4, CYBA, CYP27A1, DDR2, DEPP1, DES, DHRS3, DIAPH2, DNAJA3, DYNLRB1, ECI2, EEF1A2, EEF1D, EIF4B, ELOVL2, EMP2, EMX2, ENOPH1, ENPP2, EPAS1, EPHB2, F13A1, F3,
FCGBP, FGF9, FHL1, FLOT1, FN1, FOXC1, FOXF2, FRZB, FTO, FZD7, GAS7, GJA1, GLUL, GPATCH8, GPER1, GPM6B, GPX3, GRIA2, GTPBP8, HACD3, HAT1, HEXB, HEY1, HSPA8, IFI27,
IFI44L, IFI6, IFIT1, IFITM1, IFITM2, IGBP1, IGFBP6, IGSF1, ITM2A, ITPR1, KCTD12, KHDRBS3, KIF20A, KLHL41, KRT14, KRT23, LAMP3, LGALS1, LGALS2, LGALS3, LMO2, LUM, LY86, MACF1, MAN1C1,
MATN2, MEF2C, MGP, MGST2, MMP7, MOXD1, MRPL22, MSX1, MUC5AC, MXRA5, MYBPC1, MYH2, MYL1, MYL2, MYL6B, MYOT, NAP1L1, NDRG1, NES, NONO, NPM1, NPY, NRN1, NUCKS1, OGN,
OPHN1, OXA1L, PCGF2, PCOLCE, PCSK1, PDPN, PDZK1, PDZRN3, PGAM1, PI3, PIPOX, PLA1A, PLEKHA5, PLPP3, PLS3, PLXNA2, PODXL, PPIB, PRUNE2, PSIP1, PTGDS, PTN, PTPRM, RAP2A, RBM34,
RBM39, RBP1, RCAN2, RCBTB2, RGL1, RGS1, RGS5, RHOBTB3, S100A2, S100A7, SAT1, SCD5, SCG2, SCML1, SCN3A, SELE, SELENOP, SELL, SEMA6A, SERPINA1, SERPINA3, SERPINB6, SERPINF1, SFN, SLC2A3,
SNCAIP, SORBS1, SORBS3, SOX9, SPARCL1, SPINK4, SPINK5, SPON2, SPRR1A, SPRR1B, SPRR3, SPRY1, SRC, STC1, STC2, STUB1, SULT1C2, TAC1, TBX3, TCF7, TCTN2, TGFBR2, TM9SF3, TMEM176A, TMEM176B,
TMEM47, TMOD1, TNIK, TNNC1, TNNI1, TOX, TSPAN7, TTN, TUBB, TUBB2A, TUBB2B, TULP3, TWIST1, TYRP1, VAT1, VDAC1, VIM, VNN1, WFDC2, WIF1, ZBTB38, ZIC1

Down-regulated or lower (246):
ADARB1, AFF1, AGL, AGR2, AKR1C2, ALDH18A1, AMIGO2, ANXA3, APBB2, APOD, AQP3, AREG, ARL4A, ATF7IP, ATG2A, AZU1, BAZ1A, BDNF, BPI, BRD4, BST1, BTG2, BTG3, C2CD2, C5AR1,
CAMP, CASP10, CAV1, CCL13, CCN2, CD55, CD70, CDK14, CEACAM1, CEACAM6, CEACAM8, CFAP298, CITED2, CLASRP, CLC, CLDN3, CLGN, CLIC5, CLMN, CNOT3, COL10A1, COL11A1, COL4A5, COL4A6, COL5A2,
COMP, CORO2A, CPA3, CREB3L2, CRHBP, CRIP2, CRISP3, CST7, CXCL1, CXCL11, CXCL2, CXCL3, CXCL8, CXCL9, CYFIP2, CYP4B1, DEFA4, DEPTOR, DGKA, DHRS2, DNAJC6, DNMT3A, DUSP2, DUSP5, E2F2,
EAPP, EDN1, EIF4A3, EIF5B, ELANE, EPB41L4B, EREG, FABP4, FAM13A, FGB, FHOD3, FOLR1, FST, GALNT12, GAS6, GDE1, GLS, GNAI1, GPRC5A, GPX7, GREM1, HBD, HGS, HMG20B, HSD17B6,
IFRD2, IGFBP3, IKZF1, IL15, INHBA, INPP4B, KCNN4, KCNS3, KLF10, KLF13, KLHL21, KRT18, KRT7, LDAH, LGR4, LIMK2, LITAF, LRRC59, LSS, LTF, MAEA, MAGEA1, MAGEA12, MAGEA3, MAGEA6,
MAGEB2, MAGED1, MAMLD1, MAP7, MBOAT7, MCOLN1, MCUB, MFAP5, MGAM, MGLL, MICAL2, MICALL1, MLXIP, MMP8, MON2, MPO, MS4A3, MT1E, MT1G, MT1H, MT1M, MYB, MYC, MZB1, NAPA,
NFATC3, NID2, NLRP2, NOP56, NOTCH2, NPR3, NSF, NXF3, OAT, ODC1, OLIG2, OSBPL10, OSBPL1A, PAPSS2, PAWR, PCNA, PCOLCE2, PDGFC, PFKL, PGLYRP1, PHLDA2, PIEZO1, PIM1, PIM2, PIP,
PIP5K1B, PLAU, PLBD1, PLCB4, PLOD2, PLS1, POU2AF1, PPARG, PPFIBP2, PRG2, PRKCB, PRTN3, PWP2, PXDC1, RAD51C, RASA1, RCOR1, RND3, RUNX3, S100A12, S100P, SCGB1D2, SCGB2A2, SCUBE2, SELENBP1,
SERPINE1, SH3BGRL, SH3GLB2, SIK1, SLC19A1, SLC19A2, SLC1A1, SLC20A1, SLC22A4, SLC31A2, SLC39A8, SLCO4A1, SOWAHC, SPAG9, SPTSSA, SSX1, ST3GAL5, ST6GALNAC5, STAR, STAT4, STIMATE, STK26, TCIM, TCN1, TGFA,
TGM2, THBS1, TM7SF2, TMEM131, TMPRSS3, TNFRSF17, TOB1, TRAPPC10, TRIM28, TXNDC9, UBE2G2, UBE2M, UBE2S, UGCG, UPK1B, WASHC4, WDR7, WWC2, YME1L1, ZNF586, ZSCAN18
